MTFMT
Homo sapiens, CM4AI KOLF21J CRISPRi Gene Perturbation Atlas, Harmonizome

Up-regulated genes (231):
ACOT13 ACTR10 ADAM30 ADAMTSL2 ADGB AIPL1 ALOX15 AMDHD1 AMER3 ANAPC7 ANGPTL8 ANO7 APOB ARHGAP23 ASIC4 ATP11B BAIAP2L1 BEND2 BFSP2 C10orf95 C1orf87 C2CD4B C4BPA C7 C8B
C8orf90 CABP4 CACNA1I CADM1 CATIP CCL15 CCL28 CCL5 CCR3 CD209 CD34 CDH22 CEACAM5 CEBPE CEP295NL CFHR2 CHRFAM7A CIMAP1D CLEC18B CLEC1A CLEC3A CLEC4D CLRN3 CNIH1 COPB2
COX7B2 CPLX4 CSNK2A3 CXCL16 CYP3A4 CYP4A22 DDX47 DNAJC18 DPPA3 DRD5 DRGX DTYMK DYNAP EIF4A1 ELAVL1 FAIM2 FAM184B FGD2 FKBP10 FMOD FOLR1 FOXA1 FOXP3 GABRA1 GATA5
GBP1 GDF15 GJB1 GJC2 GLYAT GNGT2 GOLGA6D GOLGA8K GRHL2 GUCA1C GYG1 H4C12 HBA1 HELZ2 HLA-DRA HMX3 HNRNPA1 HPGDS HTRA3 IFIT1B IL17C IL2RB IL37 IL9R INHBB
KCNA7 KCNE1 KCNK4 KIF18A KLF16 KLHDC1 KRT13 KRT72 KRTAP4-1 L3MBTL4 LCN2 LDHB LDHC LGALS14 LHFPL7 LRG1 LRRC25 LRRC31 LRRC61 LSM10 LVRN MAGEB17 MAGEB4 MBLAC1 MEP1A
MFSD2A MKRN3 MMP12 MNX1 MOCS1 MRLN MRPL2 MYBPHL MYPN NDUFAB1 NIPSNAP2 NLRP7 NOVA1 NUTM2F OLFM4 OR10A4 OR13A1 OR2A7 OR5B12 OR8J1 OR9A4 ORM1 OSM OVCH1 P2RY6
PACC1 PCDHA2 PDC PDCD1LG2 PDF PFDN2 PFDN6 PHOSPHO1 PIGV PLA2G5 PLEKHA3 PNLIPRP3 POTEI PRDX4 PSMG2 PTGS2 PTPN23 RAB14 RAP1GAP RASSF6 RDH8 RHOXF1 RNASE11 RNASE6 RNASEH2A
RNF112 RNF133 ROPN1B RPE65 RPL3L RPL8 RPS7 SAG SAR1B SCG2 SCPPPQ1 SEMA3G SERPINB3 SLC10A6 SLC17A3 SLC1A7 SLC22A24 SLC39A1 SP7 SPATA22 SPIN1 SPOCK1 SYT15 TAS2R43 TAT
TBCD TCF7 TEX12 TGM6 TIMP3 TKTL2 TLR6 TM4SF19 TMEM217 TMEM72 TNFSF10 TNR TPPP TPT1 TRIM55 TRIP6 TTC22 TUBA3D TWIST1 UBQLNL USP32 VCX3A VGLL2 WBP4 WEE2
WNT8B YPEL4 ZC2HC1B ZNF417 ZNF503 ZPLD1
